# CPC006 MCF7 24H-BRD-K89692698-160.0

Organism: Homo sapiens
Source: Enrichr library LINCS L1000 Chem Pert
Set type: genes differentially expressed after treatment with a drug or compound
Resource: https://clue.io/

Up-regulated or higher (28):
GOLGA2, CTSL, NUP214, ARID4B, PGGHG, CEBPZ, IGKC, ARID1A, CHRD, EPS8, HNRNPH2, NVL, TDRD3, DHX9, CAPN10, RAB11FIP2, PTMA, KCNN4, CAPG, CRB1, NPAT, RAB11B, WWC2, CYP2R1, ENDOU,
DKK3, CEP104, PPP2R5D

Down-regulated or lower (9):
- GNPDA1 (glucosamine-6-phosphate deaminase 1)
- GH1 (growth hormone 1)
- TMEM109 (transmembrane protein 109)
- CYLD (CYLD lysine 63 deubiquitinase)
- PYGL (glycogen phosphorylase L)
- ERAP1 (endoplasmic reticulum aminopeptidase 1)
- ABCG1 (ATP binding cassette subfamily G member 1)
- ASF1A (anti-silencing function 1A histone chaperone)
- ANAPC5 (anaphase promoting complex subunit 5)
